Gene list: RETREG1
Species: Homo sapiens
Database: Enrichr library LINCS L1000 CRISPR KO Consensus Sigs
Set type: genes differentially expressed after knockdown, knockout, mutation or overexpression of the named gene
Resource: https://maayanlab.cloud/sigcom-lincs/#/Download

Up-regulated or higher (241):
GNAI1, ZNF32, ZNF721, MCL1, PHACTR1, STEAP1, FAR2, HAL, CCL20, NAP1L1, MT2A, TRIM22, BPHL, ACOT7, ANK2, LGALS3BP, FKBP9, ZNF589, STK10, LSM5, SERPINB2, HGD, IRF7, RNF125, FCMR,
PBX3, LRP4, MAGED2, MX2, POLR3G, RNF167, IGF1, XAF1, MOAP1, ZNF337, RALB, CDH5, MACF1, RNASET2, CRYBG1, AKAP12, CCNB1, WNT4, OFD1, ALDH7A1, CSRP2, PIR, NELL2, ISG15, PTGER4,
HBEGF, PTHLH, PEBP1, KDM3A, SMC1A, SELL, RGS4, NAV2, PAPSS2, TGFBR2, DCLRE1C, KCNJ16, LXN, NR4A2, NID1, NIT2, LCP2, SP110, PLP1, IFIT1, LANCL2, TUBB2A, GPR137B, PDE8A, CAV1,
TYR, ESYT1, PAGE4, GM2A, CXCL8, DIAPH2, MICAL1, SVIL, CRABP1, RSAD2, DNTT, ATP5MC2, BIRC3, CAV2, SCG2, TIGAR, CCL5, GPM6B, NSG1, FCGBP, C1QBP, VWF, ADGRL4, TFF1, TMEM35A,
CD3D, NR3C1, RARRES2, NPIPB3, OAS2, LRRN3, MATN2, CA14, KIF5C, CCT6A, NES, ALDH1A2, KCNJ8, IFI27, NEFM, EDNRB, ITGA4, OAS1, COG7, MT1E, SERPINB4, HERC6, CRABP2, PHLDA1, ATP6V1D,
PAN2, RLN1, METTL9, ISG20, NVL, IL2RG, INPP5F, CHGB, IRF9, MCAM, ATOX1, MDM2, IFI6, TENT5A, REG1A, DEFB4A, CD200, MAT2A, MT1X, ADPRM, SNAP25, TDRD7, IFI44, IFIT2, VEGFA,
DPYS, MYO1B, IFIT3, HERC5, OLFM1, PLVAP, CD93, FOSB, PNMA1, AP1S2, TPO, SYT1, IER5, SLC4A4, TUBB2B, NMB, DHTKD1, SLC16A2, NMI, SLC39A6, MT1HL1, SORD, HOMER1, BCAS3, KMO,
ACTG2, TBC1D4, TNC, MID1, PMEL, IFI16, GYPC, CDH2, DDX60, GREB1, NEFH, MAP2K6, MPPED2, SALL1, MT1F, TMEM131, LAMP3, NUDT4, OASL, S100B, CCL17, NDRG1, RCN1, S100A10, ME2,
JARID2, GPR183, MARCKS, RPL36, ADGRG2, TOMM20, CXCL13, ARL4A, OAS3, RPS26, MT1G, ERAP2, KRT1, TMEM87A, ARG2, FABP5, THBD, IFI44L, TARBP1, ABCG2, PARM1, MXI1, NR2F2, FOXO1, PFDN4,
MX1, BST2, MLANA, CYP1A1, KLF4, R3HDM2, USP18, GNA13, SLC2A3, SMS, RPS27L, SYBU, PTEN, MT1H, ELOVL2, MPHOSPH8

Down-regulated or lower (246):
CALR, DHCR7, CILP, CD9, FARP1, RCAN2, TCF4, FGFR3, SLC1A1, MAGEA3, SUB1, CP, PLPP2, INPP5A, BICC1, NRGN, PON3, CEACAM8, MAEA, CLEC7A, LCN2, ALDH2, GUCY1A1, MAP3K5, LRIG1,
KAZN, SLC9D1, ZBTB18, ASPN, GNA11, LSR, SPAG6, KRAS, CHI3L1, VTCN1, MECOM, TPD52L1, UGT2B28, NMU, FOXG1, SNRPB, TWIST1, MAP7, GCHFR, ST14, CD163, TIMP3, SIK1, PTPN3, MYO6,
TNFAIP6, S100A9, ALDH1A1, PLAAT1, DEFA4, CRISP3, MFAP5, PFKL, MGAT4B, MAGEA6, ST6GALNAC5, GNAS, RER1, FADS2, IMPA2, CYB5R2, RAPGEF5, SERPINB5, CLDN10, PDXK, RFTN1, NXN, BSG, RNASE1, C3,
DCN, PLBD1, SLCO4A1, AKR1C2, MIF, NDUFAF3, ENPP4, PROM1, VSIG4, GATM, FTH1, SDC1, MGAM, SOX9, FABP4, CCR1, DSP, LTF, CLU, CLDN4, COMP, USP25, DSE, BPI, LYZ,
LDOC1, NNMT, PRKCZ, SLC26A2, ITGBL1, PSD3, CYBA, ELANE, PITX1, NINJ2, MAGEB2, MMP7, ELK3, AKR1C1, SELENOP, KLF13, PPL, SLC27A6, CDK2AP1, ELN, SLC39A8, TMPRSS3, DLK1, DHCR24, CEACAM6,
LRBA, SERPINA1, LIMCH1, IRF6, DRAM1, SLPI, EXPH5, HBD, RPS4Y1, CLC, AKR1C3, PDGFC, TLR4, DEPP1, FCGR3B, GRIA2, TIMM17B, LOXL1, RIPK4, KCNS3, SCGB1D2, EREG, CTSZ, INHBA, CUEDC1,
KLF5, EPS8L2, HSD17B2, SLC39A4, FOLR1, UPK1B, SDC2, MGLL, HOPX, KRT7, COL6A2, CCNE1, TUBA4A, BGN, SPP1, MLF1, KRT19, DDAH1, C1RL, VCAM1, KRT5, STK39, CLEC5A, CPB1, AGPAT2,
EIF5A, KIF5B, S100A2, TM4SF1, POLR2E, CHST15, CDC34, POLR2I, EPCAM, EPHX1, PPIF, SLC38A1, S100A12, GULP1, IDH2, MARCO, TRPS1, DVL1, ALOX5, MOXD1, SAMSN1, DEPTOR, PAPSS1, COL11A1, ADAMTS1,
CPA3, AMIGO2, CD14, COLEC12, BHLHE41, KRT23, PERP, TESMIN, SCRG1, IFITM3, TNS3, S100A4, ART3, PDGFRA, THOC6, AURKB, SMAD7, C3AR1, SHB, S100A8, TPSB2, CAMP, RAB40B, AMDHD2, COL10A1,
SNX7, CDS1, PHACTR2, ACTN4, TPSAB1, GABRP, S100P, PAX6, CST6, MICAL2, C5AR1, SLC34A2, PPP1R3C, SRC, FAM114A1, MBP, EFHD1, DNAJA3, RAB25, FPR1, P4HTM
